Gene list: Genes Down-Regulated In Ciliated Ependymal Cells Of HD Patients Vs Control PMID32681824
Species: Homo sapiens
Database: Enrichr library HDSigDB Human 2021
Study: PMID:32681824
Set type: gene signatures collected for Huntington's disease research
Resource: https://www.hdinhd.org/

Genes (1301):
AASDH, AASDHPPT, ABAT, ABCA5, ABCC9, ABI1, ABI3BP, ACAT1, ACKR3, ACSS3, ACTB, ACTG1, ACYP1, ADAMTS9, ADCY2, ADD3, ADGB, ADGRV1, ADK, AGBL1, AGBL3, AGBL4, AGL, AGPAT5, AGT,
AHI1, AK9, AKAP11, AKAP6, AKAP9, ALG13, ALPK1, AMOTL1, AMY1A, AMY1B, AMY1C, AMY2A, AMY2B, AMZ2, ANGPT1, ANK2, ANKAR, ANKDD1B, ANKFN1, ANKMY1, ANKRD26, ANKRD28, ANKRD29, ANKRD31, ANKRD37,
ANKRD42, ANKRD44, ANKS1B, ANO3, ANTXR1, ANXA1, APC, APH1B, APIP, APLP1, APOE, APOO, AQP4, ARB2A, ARFGEF1, ARHGAP10, ARHGAP18, ARHGAP32, ARID2, ARIH1, ARL13B, ARL15, ARL4C, ARL6, ARMC2,
ARMC3, ARMCX4, ARPP19, ARPP21, ASB14, ASCC3, ATAD1, ATAD2B, ATF7IP2, ATG10, ATG2B, ATL2, ATP10A, ATP11B, ATP1B1, ATP2B1, ATP5F1A, ATP6V1D, ATP8B1, ATPAF2, ATR, ATXN7L3B, AXDND1, AZIN1, B2M,
B3GLCT, B3GNT5, BAMBI, BASP1, BBOX1, BBS4, BBS7, BBS9, BCAS3, BCL2L14, BCLAF1, BCO2, BEX3, BHLHE41, BICC1, BICD1, BIRC2, BIRC6, BMP2K, BMPR1B, BOD1L1, BRAF, BTBD8, BTG2, BTRC,
C1GALT1, C2CD5, C5AR1, CABCOCO1, CACHD1, CACNB2, CADM1, CALM1, CALR, CAMKV, CAPS2, CASD1, CAT, CATSPERD, CATSPERE, CBR1, CC2D2A, CCDC138, CCDC14, CCDC146, CCDC148, CCDC170, CCDC171, CCDC175, CCDC181,
CCDC186, CCDC191, CCDC24, CCDC30, CCDC60, CCDC7, CCDC78, CCDC81, CCDC82, CCDC91, CCNC, CCNL1, CCSER1, CD2AP, CD36, CD46, CD47, CD81, CD9, CDADC1, CDC37L1, CDH12, CDH2, CDHR3, CDK17,
CDKAL1, CDKL2, CDS1, CEBPA, CEBPD, CEMIP, CENPC, CEP126, CEP128, CEP162, CEP290, CEP44, CEP83, CEP97, CETN2, CFAP157, CFAP20, CFAP221, CFAP299, CFAP43, CFAP44, CFAP47, CFAP54, CFAP57, CFAP58,
CFAP61, CFAP69, CFAP70, CFAP73, CFAP97D2, CHCHD10, CHCHD2, CHCHD2P9, CHD9, CHL1, CHM, CHN1, CHST9, CIRBP, CIRSR, CISD1, CKB, CLASP2, CLHC1, CLSTN2, CLTC, CLU, CLVS1, CLYBL, CMSS1,
CNOT1, CNOT2, CNTLN, CNTN3, CNTNAP3, CNTNAP3B, CNTNAP3C, CNTRL, COL4A5, COL4A6, COL5A1, COL5A2, COL8A1, COPS5, COX20, COX4I1, COX7B, COXFA4, CP, CPE, CPEB2, CPLANE1, CPSF6, CPVL, CRB1,
CRLF3, CROCC, CRY2, CSGALNACT1, CSMD3, CSNK1A1, CSPP1, CSRP2, CST3, CSTB, CTNNA2, CTNNB1, CTNS, CWC27, CYP7B1, CYSTM1, DAAM1, DALRD3, DAW1, DCBLD2, DCDC2, DCLK1, DCLK2, DCTN4, DDAH1,
DDB1, DDR1, DDX17, DDX3X, DDX5, DECR1, DENND1B, DENND4A, DENR, DGKI, DHX29, DHX36, DIAPH3, DLGAP1, DLGAP2, DMD, DMXL1, DMXL2, DNAAF11, DNAAF4, DNAH11, DNAH12, DNAH14, DNAH3, DNAH5,
DNAH6, DNAH7, DNAI2, DNAJB14, DNAJC10, DNAJC15, DNAJC27, DNAL1, DNALI1, DNER, DNM1L, DNM3, DOC2A, DPH6, DPP10, DPP6, DPY19L1, DPY19L2, DPY19L2P1, DPY19L2P2, DPYSL3, DRC1, DRC7, DRC9, DSE,
DTHD1, DTNA, DUSP1, DUSP10, DYNC2H1, DYNC2LI1, DYNLL1, DYNLRB2, DYNLT1, DYNLT5, DYRK3, DZANK1, DZIP3, EBNA1BP2, ECM2, ECT2L, EDDM13, EEF1A1, EEF1A1P5, EFCAB10, EFCAB14, EFCAB6, EFCAB7, EFEMP1, EFHB,
EFHC1, EFHC2, EIF1, EIF1AX, EIF1AY, EIF4A2, EIF4G3, EIF5, ELL2, ELMOD1, ELMOD2, ELN, ELP4, EML5, EML6, ENKUR, ENO1, ENO4, ENPEP, EPC1, EPM2AIP1, EPS8, ERAP1, ERBB4, ERCC8,
ERI2, ERICH3, ESD, ESF1, ESRRG, ESYT2, ETFDH, ETNK1, EVI5, EXOC1, EXOC4, EXOC5, EXOC7, EXT1, EXTL2, EYA1, EYA4, EZR, FAM111A, FAM124A, FAM13A, FAM171B, FAM174A, FAM184A, FAM227B,
FAM229B, FAR1, FAT1, FAT3, FBLN5, FBN1, FBXL13, FBXL2, FBXL4, FBXL7, FBXO15, FBXO16, FBXO3, FBXO33, FGF14, FGGY, FHL1, FHOD3, FILIP1, FILIP1L, FKBP5, FLNB, FLRT2, FOXO1, FOXP2,
FRMPD4, FRRS1L, FRY, FSD1L, FSIP1, FSTL1, FSTL5, FTH1, FTL, FUS, FUT9, FZD3, GABARAPL1, GABARAPL3, GABRB1, GABRG1, GABRG3, GALNT3, GAPDH, GAS2, GBP1, GBP2, GBP3, GCC2, GCFC2,
GDA, GEM, GEMIN8, GJA1, GLCCI1, GLUD1, GLUD2, GMPR, GPATCH2, GPATCH2L, GPATCH8, GPBP1, GPC6, GPCPD1, GPHN, GPLD1, GPM6A, GPM6B, GPR39, GRAMD1C, GRAMD2A, GRAMD2B, GRIA1, GRIK4, GRM5,
GSAP, GTF2E2, HACD3, HBP1, HCN1, HECW2, HERC1, HERPUD1, HES1, HES6, HHAT, HIPK1, HIPK3, HK1, HKDC1, HLTF, HMGB1, HMGN1, HMGN2, HMGN3, HMGXB3, HNF4G, HNRNPA2B1, HNRNPA3, HNRNPC,
HNRNPCL1, HNRNPCL2, HNRNPCL4, HNRNPDL, HNRNPK, HSD17B12, HSP90B1, HSP90B2P, HSPA2, HSPA5, HSPA9, HSPD1, HSPH1, HTR2C, HVCN1, HYDIN, ICA1L, ID2, ID3, ID4, IDNK, IDS, IFNGR2, IFT20, IFT27,
IFT38, IFT46, IFT56, IFT57, IFT74, IFT88, IGSF10, IGSF11, IKZF2, IL3RA, IL7, IMMP1L, IMMP2L, INTS6L, INTU, IQCB1, IQCH, IQGAP2, IQUB, IRF2BP2, ITFG1, ITGA11, ITGA2, ITM2B, ITM2C,
ITPR1, JAKMIP2, JAM3, JHY, JKAMP, JMJD1C, JMY, JUNB, KCNB1, KCNE1, KCNIP4, KCNJ16, KCNJ3, KCNMB4, KCNN2, KCTD16, KCTD8, KDM5B, KIAA0319, KIAA0825, KIAA1217, KIAA1328, KIAA2012, KIF24, KIF27,
KIF3A, KIF4A, KIF4B, KIF6, KIFAP3, KLHL21, KLHL28, KLHL32, KMT5B, KSR1, LAMA2, LAPTM4A, LCA5, LCA5L, LCLAT1, LDAH, LDLRAD4, LETMD1, LIFR, LINGO2, LMBRD1, LMLN, LMNTD1, LMO2, LMO3,
LONRF1, LPGAT1, LRBA, LRGUK, LRIG3, LRMDA, LRP1B, LRP2BP, LRP6, LRRC28, LRRC34, LRRC3B, LRRC49, LRRC63, LRRC74B, LRRC9, LRRIQ1, LSAMP, LTBP1, LTN1, MACROD2, MAGI1, MAGI2, MAK, MALRD1,
MAMDC2, MAML3, MAP2, MAP3K19, MAP3K20, MAP9, MAPK10, MAPK4, MAPK8, MAST4, MBD5, MBNL2, MCC, MDFIC, MDH1, MDH1B, MDM2, ME3, MED14, MEF2C, MEGF9, MEIS2, METTL15, METTL15P1, METTL25,
METTL3, MFF, MGAT5, MGST1, MICU3, MKLN1, MLC1, MLF1, MLIP, MMS22L, MNAT1, MNS1, MON2, MORF4L2, MORN2, MPDZ, MRFAP1, MRFAP1L1, MRPS16, MRPS27, MRRF, MSH3, MSRB3, MT1X, MT2A,
MT3, MTF2, MTMR1, MTREX, MUSK, MXI1, MYB, MYCBP2, MYCBPAP, MYL6, MYLK, MYLK3, MYO16, MYO1E, MYO3A, MYO9A, MYRIP, MZF1, NAA38, NAALADL2, NALCN, NAMPT, NAV3, NBEA, NBEAL1,
NBN, NCALD, NCAM2, NCKAP5, NDUFS4, NEDD9, NEGR1, NEK1, NEK10, NEK11, NEK5, NEK7, NFE2L2, NFIA, NIN, NIPBL, NIPSNAP2, NKTR, NLRP1, NMD3, NME3, NME5, NME7, NMNAT2, NMNAT3,
NNAT, NPAS3, NPHP1, NPL, NPTN, NR4A2, NR4A3, NRBP2, NRDC, NRG1, NRG3, NRG4, NRXN1, NSD3, NSF, NSUN7, NT5C2, NTRK2, NUBPL, NUDT9, NUP54, NUP58, OCIAD1, ODAD2, ODF2L,
OFD1, OGA, OGFRL1, OLA1, ORC3, ORMDL1, OSBPL6, OSBPL9, OSGIN2, P2RY14, P3H2, P4HTM, PABIR3, PACRG, PACRGL, PAK5, PALMD, PAMR1, PARD3B, PARG, PARVA, PAX6, PBRM1, PCLO, PCM1,
PCNX2, PCNX4, PCP4, PCSK1N, PDCD4, PDCD6IP, PDE10A, PDE5A, PDE7A, PDIA3, PDK4, PDLIM3, PDLIM5, PDXDC1, PDXDC2P, PEBP1, PELI2, PENK, PER1, PHACTR1, PHC1, PHEX, PHF14, PHIP, PHYHIPL,
PIAS1, PIAS2, PIBF1, PIGN, PIH1D2, PIK3C2A, PIK3C3, PITPNC1, PJA2, PKIA, PKIG, PKM, PKN2, PLA2R1, PLCE1, PLEKHA5, PLEKHB2, PLEKHG1, PLPP1, PLXNC1, PMS1, PNMA2, POGZ, POLE2, POLI,
PON2, PPARGC1A, PPFIA2, PPHLN1, PPIL6, PPIP5K2, PPM1E, PPM1K, PPP1CB, PPP1R12A, PPP1R12B, PPP1R42, PPP1R9A, PPP2R2B, PPP2R2C, PPP3CA, PPP4R3B, PRDM5, PRDX1, PREX2, PRICKLE2, PRIM2, PRIMPOL, PRKG1, PRNP,
PROCR, PROS1, PSAP, PSMA3, PTP4A1, PTPDC1, PTPN3, PTPN5, PTPRC, PTPRK, PTPRM, PTPRQ, PTPRZ1, PTRH1, PUM2, QTRT2, RAB11A, RAB4A, RABL2A, RABL2B, RAD23B, RALGAPA1, RALGAPA2, RALYL, RAPGEF2,
RAPH1, RARB, RASA1, RASAL2, RAVER2, RB1CC1, RBFOX1, RBFOX2, RBKS, RBM26, RBM39, RBM4B, RBMX, RC3H1, RCN2, RERG, REV3L, RFX3, RGL1, RGS22, RGS6, RGS7, RHOB, RIC3, RIC8B,
RICTOR, RIMKLB, RINT1, RIPK2, RIPOR2, RNF111, RNF19A, RNGTT, RNLS, RNMT, RNPC3, ROBO2, ROCK2, ROR1, RPA3, RPGRIP1L, RPL13, RPL15, RPL18, RPL27A, RPL29, RPL30, RPL35A, RPL5, RPLP1,
RPP38, RPS15, RPS19, RPS23, RPS27, RPS27A, RPS4X, RPS6, RPS6KA5, RPSA, RPSA2, RSPH1, RSPH3, RSRC1, RSRP1, RTN1, RTN4, RYR2, RYR3, S100A10, S100B, SARAF, SAT1, SAT2, SAXO2,
SBF2, SCIN, SCLT1, SCMH1, SCN1A, SCN3A, SCN9A, SCP2, SCPEP1, SCUBE3, SCYL2, SDCBP, SDK1, SEC24B, SEC62, SELENOF, SELENOT, SEMA3A, SEMA3D, SENP6, SENP7, SERPINI2, SETD2, SETD4, SETX,
SF1, SF3B1, SFPQ, SFXN1, SGCE, SGIP1, SGMS2, SH3D19, SH3GLB1, SH3RF1, SH3YL1, SHISA6, SIK2, SIK3, SIL1, SKIL, SLC14A1, SLC15A2, SLC16A1, SLC16A9, SLC18B1, SLC19A2, SLC1A1, SLC1A3, SLC22A15,
SLC25A12, SLC25A3, SLC25A36, SLC25A37, SLC35F3, SLC36A4, SLC38A6, SLC39A10, SLC39A12, SLC44A5, SLC47A1, SLC47A2, SLC4A4, SLC6A11, SLC75A1, SLF1, SLIT2, SLIT3, SLX4IP, SMARCA5, SMCHD1, SMIM8, SNCA, SNCAIP, SNTB1,
SNTG2, SNX14, SNX2, SNX31, SOBP, SOD1, SON, SORBS2, SOX2, SOX5, SOX6, SOX9, SP3, SPA17, SPAG1, SPAG17, SPAG6, SPAG8, SPARC, SPARCL1, SPATA17, SPATA6, SPATA7, SPATS2L, SPEF1,
SPEF2, SPICE1, SPIN1, SPRED1, SPTAN1, SQLE, SREK1IP1, SRI, SRP14, SRSF10, SRSF3, SRSF5, SRSF7, SSBP2, SSPN, ST6GALNAC3, STARD3NL, STIM1, STIM2, STK24, STK3, STK32A, STK33, STK35, STK38L,
STON2, STPG1, STPG2, STRAP, STRBP, STRIP2, STXBP1, STXBP4, STXBP5, STXBP5L, SUCLG1, SUCLG2, SUCO, SUGCT, SULF1, SULT1C3, SULT1C4, SUMF1, SUMO1, SUPT20H, SVEP1, SVOPL, SYAP1, SYNE1, SYNPO2,
SYT10, SYT16, TAF1D, TANC2, TARBP1, TASP1, TAX1BP1, TBC1D19, TBC1D22B, TBC1D32, TBCA, TBCK, TBL1X, TBL1Y, TC2N, TCF4, TCTN2, TDRD3, TEKT1, TENM4, TERF1, TEX15, TEX9, TFCP2, TFG,
TFRC, TGIF1, THADA, THBS3, THRB, TIPARP, TLE1, TLE3, TLN2, TM7SF3, TM9SF2, TMBIM6, TMC4, TMCO1, TMEM108, TMEM117, TMEM123, TMEM231, TMEM232, TMEM254, TMEM47, TMEM50B, TMEM67, TMF1, TMSB10,
TMSB4X, TNFRSF10A, TNFRSF10B, TNFRSF10C, TNFRSF10D, TNIK, TNKS, TNPO1, TNRC6C, TOB1, TOGARAM1, TOGARAM2, TOP2B, TP63, TPM4, TPP2, TPPP3, TRA2A, TRA2B, TRAPPC11, TRDMT1, TRDN, TRIL, TRIM2, TRIM37,
TRIM66, TRMT9B, TRPC1, TRPC6, TRPS1, TSC22D2, TSGA10, TSNAXIP1, TSPAN3, TSPAN5, TTC12, TTC14, TTC17, TTC21B, TTC23L, TTC29, TTC6, TTC8, TTLL7, TUBA1A, TUBB2A, TUBB2B, TUBB4B, TUFM, TULP4,
TUSC3, TUT4, TXNIP, TXNRD1, TYW1, TYW1B, U2SURP, UBA1, UBB, UBE3A, UBE3D, UBL3, UCHL1, UEVLD, UGGT2, UGP2, ULK2, ULK4, UNC119B, UNC80, UPP2, UQCRB, UQCRC2, USP15, USP16,
USP2, USP49, UTRN, VCAN, VCL, VDAC3, VEGFC, VEZF1, VEZT, VIM, VPS13B, VPS13C, VWA3A, VWA3B, VWA8, VWCE, WARS2, WASHC3, WASHC4, WDFY3, WDPCP, WDR11, WDR17, WDR19, WDR35,
WDR41, WDR49, WDR93, WLS, WRN, WSB1, WWTR1, XRCC5, YBX3, YPEL5, YTHDC1, YWHAZ, ZBBX, ZBTB20, ZBTB41, ZC2HC1A, ZCCHC7, ZDHHC17, ZDHHC2, ZDHHC21, ZEB1, ZFAND5, ZFAND6, ZFHX4, ZFP36L1,
ZFYVE16, ZMAT1, ZMYM4, ZNF117, ZNF280D, ZNF326, ZNF334, ZNF473, ZNF490, ZNF518A, ZNF532, ZNF595, ZNF708, ZNF716, ZNF718, ZNF726, ZNF728, ZNF732, ZNF90, ZRANB2, ZRANB3, ZSCAN5A, ZSCAN5B, ZSCAN5C, ZSCAN5DP,
ZSWIM6
